Gene set: MBD5
Species: Homo sapiens
Database: Harmonizome dataset CM4AI KOLF21J CRISPRi Gene Perturbation Atlas
Description: methyl-CpG binding domain protein 5. This gene encodes a member of the methyl-CpG-binding domain (MBD) family. The MBD consists of about 70 residues and is the minimal region required for a methyl-CpG-binding protein binding specifically to methylated DNA. In addition to the MBD domain, this protein contains a PWWP domain (Pro-Trp-Trp-Pro motif), which consists of 100-150 amino acids and is found in numerous proteins that are involved in cell division, growth and differentiation. Mutations in this gene cause mental retardation autosomal dominant type 1. Haploinsufficiency of this gene is associated with a syndrome involving microcephaly, intellectual disabilities, severe speech impairment, and seizures. Alternatively spliced transcript variants have been found, but their full-length nature is not determined. [provided by RefSeq, Mar 2010] (NCBI Entrez Gene Database, 55777)
Set type: gene perturbation
Association: gene-gene perturbation associations by differential expression of gene A following perturbation of gene B
Measurement: gene expression by RNA-seq

Increased expression (271):
LRRIQ3, ZNF365, NTN5, BCO2, LMNTD1, SYCP3, NKD2, SGCZ, GOLGA6L4, RP1, GET4, APOBEC1, CIITA, NRSN1, CNTFR, S100A14, PIWIL4, CD300LF, STKLD1, KCNA2, TRPC6, ECT2L, TOPAZ1, NAT16, LOC112694756,
KCTD11, ASMT, ELFN1, TGFB3, GPER1, NTRK2, PPP1R9B, BTC, PLVAP, HRH4, PIGW, SRSF7, CARD16, HRH1, MS4A4E, SLC26A9, COLEC10, LIPH, GJA5, MOV10, CYP2A13, AKR1C2, CC2D2B, FLI1, LYNX1,
NRROS, THRSP, CA9, NCKAP1L, RPL30, RPL3L, PRODH, USP50, TNFSF15, SLC30A4, MEI1, ATG9B, PCDHGB3, RGL4, SLC25A45, APLN, VSTM2A, NME5, LRRC56, UCP1, LYVE1, GFAP, WDR5B, CATSPERT, PNLIPRP2,
SPEM1, SPRR2E, CSGALNACT1, TMPRSS4, TTR, DOK7, SMTNL2, FAM43B, ZNF705B, LAMA4, AANAT, TYROBP, PROP1, PNMA6F, RNF228, H4C15, AKAIN1, LHFPL7, CFAP299, PPDPFL, DYNLT4, TENT5C, MYOCOS, SQOR, PRDM7,
SYT15, SNX20, CCDC13, TUBA3D, KLHL31, OASL, OAS3, TMEM229A, PVRIG, LBHD1, FPR1, TBX22, ERVFRD-1, IL31RA, C3orf80, CNTN5, DLK2, SOAT2, VCX3A, PLB1, GJD2, PRR18, C1QTNF1, C1QL3, ADGRG1,
NHLRC1, SLC22A16, C2orf66, SOWAHD, CLIC5, HBE1, HAMP, F10, DNAH10, NLRC3, AMIGO1, AQP7, TMEM204, TRADD, EBF3, PCDHGB2, KCNC2, CD86, TRPM5, FGF10, RNF224, PAFAH1B2, FADS6, FAM25G, ITGAX,
FCN3, RORC, SMYD1, CDH10, CLEC4C, TMPPE, MYLK2, C1orf105, CAPSL, INSL6, GPR146, EXD1, SERPINB2, CPN2, TM4SF19, LMX1A, IFI35, ADGRD1, NT5C1A, RPS20, CCDC183, ISL1, CEND1, P2RX6, KLK2,
CHRNA6, TBX1, HLA-DOB, ITGB3, VAV1, TRNP1, ACRBP, TMEM52B, TP53TG5, DEFB123, C2orf78, CSNK2A3, PRR29, GRM6, SERTM1, EVPL, NWD2, SLC25A34, SMCO3, BTBD16, SLC22A6, ARSH, DNAH2, SDAD1, TXK,
FOXG1, AZU1, GREM2, MISP, UBTD1, GMNC, ICAM2, SYTL3, GRAPL, KIF12, IFITM10, HBZ, SLC22A9, B3GNT6, KCNK15, MMP12, MUC22, ASGR2, NAGPA, OPRM1, HMGB2, SELENOW, CTNNA1, SACK1D, SLC12A5,
TMEM121B, PNMT, VSTM4, GUCA1B, MFAP2, SPTSSA, RINT1, PPFIA1, CCS, B4GALT6, DNM2, EGF, ARL6IP4, NBDY, STEAP3, IVNS1ABP, TAF13, RALGPS2, XK, BAIAP2L2, PABPC4, SERPINI2, IFT140, PTPRG, DUSP19,
TMEM129, WIPF2, AP3B1, ATP5IF1, MTA3, IFIT3, FBXO8, HSP90AB1, TARDBP, CRY2, ANK2, OSBPL10, ARL1, DRC9, PDCL, UGT3A1, HLA-A, SNTG2, KBTBD4, OPCML, CDK13

Decreased expression (117):
- ZNF30 (zinc finger protein 30)
- TNFRSF10C (TNF receptor superfamily member 10c)
- GPR39 (G protein-coupled receptor 39)
- KITLG (KIT ligand)
- RELL2 (RELT like 2)
- STAT5A (signal transducer and activator of transcription 5A)
- ZP3 (zona pellucida glycoprotein 3)
- ZFP69B (ZFP69 zinc finger protein B)
- MYL7 (myosin light chain 7)
- OVCH1 (ovochymase 1)
- TERF1 (telomeric repeat binding factor 1)
- ZFYVE26 (zinc finger FYVE-type containing 26)
- ARRDC2 (arrestin domain containing 2)
- SNPH (syntaphilin)
- SLC5A5 (solute carrier family 5 member 5)
- GPAT2 (glycerol-3-phosphate acyltransferase 2, mitochondrial)
- ITGA10 (integrin subunit alpha 10)
- CNTN2 (contactin 2)
- HRC (histidine rich calcium binding protein)
- TMEM221 (transmembrane protein 221)
- IFI27 (interferon alpha inducible protein 27)
- TMEM8B (transmembrane protein 8B)
- GSG1 (germ cell associated 1)
- ARSA (arylsulfatase A)
- TENT5A (terminal nucleotidyltransferase 5A)
- SEMA4C (semaphorin 4C)
- IQUB (IQ motif and ubiquitin domain containing)
- OPLAH (5-oxoprolinase, ATP-hydrolysing)
- THG1L (tRNA-histidine guanylyltransferase 1 like)
- DNAI2 (dynein axonemal intermediate chain 2)
- PLCXD3 (phosphatidylinositol specific phospholipase C X domain containing 3)
- ST8SIA3 (ST8 alpha-N-acetyl-neuraminide alpha-2,8-sialyltransferase 3)
- IL4I1 (interleukin 4 induced 1)
- ZNF17 (zinc finger protein 17)
- WNT3A (Wnt family member 3A)
- RUNDC3B (RUN domain containing 3B)
- DRICH1 (aspartate rich 1)
- COL8A2 (collagen type VIII alpha 2 chain)
- PCDHB9 (protocadherin beta 9)
- TGFBI (transforming growth factor beta induced)
- ERFE (erythroferrone)
- NACA2 (nascent polypeptide associated complex subunit alpha 2)
- TBC1D20 (TBC1 domain family member 20)
- ALOXE3 (arachidonate epidermal lipoxygenase 3)
- COL11A2 (collagen type XI alpha 2 chain)
- LRAT (lecithin retinol acyltransferase)
- CCSAP (centriole, cilia and spindle associated protein)
- TMED1 (transmembrane p24 trafficking protein 1)
- FERMT3 (FERM domain containing kindlin 3)
- MRPS18A (mitochondrial ribosomal protein S18A)
- SYNPO (synaptopodin)
- MLXIPL (MLX interacting protein like)
- ART3 (ADP-ribosyltransferase 3 (inactive))
- ZNF835 (zinc finger protein 835)
- ILDR1 (immunoglobulin like domain containing receptor 1)
- CFD (complement factor D)
- MAOB (monoamine oxidase B)
- BMP2K (BMP2 inducible kinase)
- ZEB1 (zinc finger E-box binding homeobox 1)
- SKA3 (spindle and kinetochore associated complex subunit 3)
- ZNF143 (zinc finger protein 143)
- HLCS (holocarboxylase synthetase)
- ZFYVE19 (zinc finger FYVE-type containing 19)
- NXPH1 (neurexophilin 1)
- FKBPL (FKBP prolyl isomerase like)
- SPATA7 (spermatogenesis associated 7)
- NUDT19 (nudix hydrolase 19)
- ADAM28 (ADAM metallopeptidase domain 28)
- ACP2 (acid phosphatase 2, lysosomal)
- NIPAL2 (NIPA like domain containing 2)
- SIRT6 (sirtuin 6)
- CLSTN2 (calsyntenin 2)
- SRSF8 (serine and arginine rich splicing factor 8)
- MOK (MOK protein kinase)
- NAP1L2 (nucleosome assembly protein 1 like 2)
- EIF4A2 (eukaryotic translation initiation factor 4A2)
- PPP2CB (protein phosphatase 2 catalytic subunit beta)
- PIGBOS1 (PIGB opposite strand 1)
- KDM8 (lysine demethylase 8 (putative))
- TNIP1 (TNFAIP3 interacting protein 1)
- OFD1 (OFD1 centriole and centriolar satellite protein)
- IFFO2 (intermediate filament family orphan 2)
- ATP5MC1 (ATP synthase membrane subunit c locus 1)
- WASHC5 (WASH complex subunit 5)
- MBD5 (methyl-CpG binding domain protein 5)
- MAPK6 (mitogen-activated protein kinase 6)
- FAM89B (family with sequence similarity 89 member B)
- ZNF552 (zinc finger protein 552)
- CLPSL2 (colipase like 2)
- MEDAG (mesenteric estrogen dependent adipogenesis)
- MYO15A (myosin XVA)
- AK1 (adenylate kinase 1)
- SLK (STE20 like kinase)
- KCNQ3 (potassium voltage-gated channel subfamily Q member 3)
- CAPZA2 (capping actin protein of muscle Z-line subunit alpha 2)
- SKI (SKI proto-oncogene)
- USP15 (ubiquitin specific peptidase 15)
- RRP9 (ribosomal RNA processing 9, U3 small nucleolar RNA binding protein)
- TDRD3 (tudor domain containing 3)
- SEPTIN10 (septin 10)
- TP53BP2 (tumor protein p53 binding protein 2)
- MACC1 (MET transcriptional regulator MACC1)
- SPSB1 (splA/ryanodine receptor domain and SOCS box containing 1)
- SLC22A17 (solute carrier family 22 member 17)
- CACNA2D2 (calcium voltage-gated channel auxiliary subunit alpha2delta 2)
- NPHP4 (nephrocystin 4)
- ADD3 (adducin 3)
- UPF3B (UPF3B regulator of nonsense mediated mRNA decay)
- CASC3 (CASC3 exon junction complex subunit)
- TMEM51 (transmembrane protein 51)
- RAD21 (RAD21 cohesin complex component)
- UQCRC1 (ubiquinol-cytochrome c reductase core protein 1)
- NENF (neudesin neurotrophic factor)
- SRGAP2B (SLIT-ROBO Rho GTPase activating protein 2B)
- SNX13 (sorting nexin 13)
- C17orf75 (chromosome 17 open reading frame 75)
- FAM177A1 (family with sequence similarity 177 member A1)
